Organism: Homo sapiens
Source: CM4AI KOLF21J CRISPRi Gene Perturbation Atlas, Harmonizome

Up-regulated genes (265):
ABCG1, ACTRT1, ADGRD1, ADPRHL1, AFM, AGTR1, AKR7L, ALDH3A1, ALDH3B2, ALDH5A1, AMBP, ANKRD33, ANKS3, APLP1, APOBEC4, APOF, ARL10, ARL14EPL, ARL6IP6, ASB9, ASGR2, ATP6V0B, ATP6V0D2, ATP6V1B1, BHLHA9,
BIRC3, BLNK, BST2, C16orf90, C18orf63, C2orf66, C2orf78, C8G, CA6, CALR, CAPSL, CASQ1, CATIP, CCDC121, CCDC175, CCDC9B, CD79A, CEACAM7, CEL, CENPVL1, CFAP221, CGA, CGB7, COL19A1, COL22A1,
COX4I1, CPB2, CRYBB2, CRYGN, CSAG1, CYP2C18, CYP4B1, DCDC2B, DCST2, DGKZ, DHDDS, DIPK1B, DNHD1, DRC5, DTWD1, DUSP26, EBLN1, EFHD1, EIF2A, ELAC2, EPHB3, EPN3, ERBB3, EVI2A, EXOSC7,
FAM107B, FAM209B, FAM237A, FAM25G, FAM86B2, FBXO39, FCN1, FGF5, FNDC7, FOXC1, FOXL1, GARIN1A, GATA4, GDNF, GH1, GIGYF1, GJB4, GJD2, GJD4, GLP2R, GOLGA6L4, GOLGA8Q, GPR132, GPR22, GPRASP1,
GREM1, GYPB, H4C3, HBM, HCN4, HCRTR2, HES5, HLA-DMA, HMG20A, HNRNPA1, HPGDS, HS2ST1, HTRA4, IFI16, IL17B, IL19, IL1R2, IL23R, IL6, IRF2BP1, JCHAIN, JRKL, KBTBD6, KLHL4, KRTAP10-3,
LAMP3, LASP1NB, LCT, LHFPL7, LIF, LMOD2, LRRC74B, LRTM3, LY6G6C, LY86, LYLDT1, MAIP1, MB, MBOAT4, MDFIC2, MDM2, MEPE, MGAM2, MICALL1, MMEL1, MMP28, MPP4, MRGPRX3, MS4A18, MUC20,
MUC5B, MYOCOS, NACA2, NHLRC4, NIPAL4, NKRF, NLRP3, NPEPPS, NPIPA8, NTAQ1, OIT3, OLIG1, OR14A2, OR4D9, P2RX1, PARVG, PASD1, PCDHA13, PCDHAC2, PCDHB12, PCDHGB3, PCDHGB4, PCDHGB5, PCK1, PDZRN4,
PGM5, PHF21B, PKD1L1, PLGLB2, PLVAP, PNMA5, POPDC2, POU3F2, PROK2, PRSS22, PRSS33, PRSS56, PSORS1C1, PTPN3, RABEP2, RAMP3, RASSF6, RETNLB, RILPL1, RNF122, RORC, RPS10, RTCA, RTRAF, RUNDC1,
S100P, SAA4, SCN10A, SCPPPQ1, SCRT1, SERPINB3, SH2D6, SH3TC2, SIDT1, SIGLEC16, SKOR1, SLC10A5, SLC22A24, SLX1A, SLX1B, SNURF, SNX32, SOST, SOX2, SP9, SPAG6, SPDYE11, SPMIP11, SSMEM1, STON2,
TAFA3, TAS1R1, TAS2R1, TBX3, TEX2, TIPE3, TMCO2, TMIGD2, TMPRSS3, TNFSF14, TOGARAM1, TPPP2, TRIAP1, TRIM55, TRIML1, TRPM1, TSGA13, TSTD1, TTC16, UBE2L5, URI1, VCAM1, VIT, VSTM1, WDR18,
WDR93, WFDC6, WNT9B, XCR1, YIPF7, ZAR1, ZCCHC12, ZIC5, ZMAT3, ZNF251, ZNF471, ZNF626, ZNF804B, ZNF823, ZNF835

Silenced gene: RAB1B
